Organism: Homo sapiens
Source: CM4AI KOLF21J CRISPRi Gene Perturbation Atlas, Harmonizome

Up-regulated genes (238):
NOTO, CNKSR3, C3orf22, CARNS1, CLEC18B, KRT72, NCR1, PODN, BMP3, PLEKHJ1, CIITA, C1orf146, C1orf105, KCNMB1, SCN3A, CDX1, OR2AG1, OR51L1, MROH5, NXPH3, TEKT5, TMC2, HIC1, LGALS12, ADAMTS13,
SPDYC, NPAS4, PRUNE2, SLC35D3, ZNF367, PAX8, THEM5, SNX15, SIGLEC1, IL4I1, FAM187B, TMEM235, ABCA8, SHC4, MBLAC1, C19orf67, FGF20, DGKE, NPPC, HHLA2, AADACL3, AKR1B10, IL2RB, VAV2, ITGAX,
SRSF6, ULBP1, TMPRSS11F, TTLL2, CDC42BPG, TBX20, MTRF1, LYZL1, LRG1, RIMS4, FBXO39, FGF10, IFITM10, CCR4, SPEF1, SLC25A14, EXD1, OLIG1, GPR141, RDM1, GATM, TCEAL2, GC, IL11, CACNG3,
PVRIG, GNA15, ZNF804A, DET1, LRRC70, AGXT2, PLGLB2, RIMBP2, FOXL1, ODF1, CYLD, TAS2R19, LRRC8A, TNFRSF13B, CTRB1, GBP6, GREM1, OR4F17, CXCR6, PIRT, BFSP2, LTB4R2, CNTN6, C1QTNF1, KCND1,
APOBEC4, TUBAL3, S100Z, C1orf87, ABCA10, SPMAP1, C2CD4B, ZBTB14, IFITM5, ATP11A, PSMA8, MS4A12, MTM1, ADGRE3, CES2, GRIA1, CETP, ZC3H11B, CDH22, ITGA11, SCRT1, ATOH1, C3AR1, CSNK1A1L, MYD88,
TPSB2, AGAP2, IFT54, LRPPRC, PTPN20, RTN4RL1, FCGR2A, DLX3, HLA-DQA1, TBXT, H3C14, B3GNT8, EBF2, ADAP1, GSTA1, PATE4, LY6G6D, SLC35G5, WNT8A, LRRC61, DNAAF8, SEC62, VPS26C, GSTA2, AMBP,
TRAPPC2L, FANCD2OS, CASTOR2, OR6C68, ANKRD22, OR2T8, DDB2, GASK1B, SPDYE8, SIM1, LOC122319696, SLC6A20, CSAG1, NRN1, CCDC83, GUCY1A1, PDC, VPREB3, SAA1, NPAS2, GCSAM, GPT, SEMA3B, MAMLD1, RNF113B,
LOC124900192, GML, CAPN14, ZIM2, ATP2B3, TDRD9, CEACAM20, DOK7, TRAM1L1, GART, NUP188, GPS2, MYOM3, HSPB9, OLIG3, LRRC31, KRT6B, ZDBF2, CLIC5, GABRR1, PNLIPRP2, FBLN7, CRIP1, NPFF, ZNF541,
TNFSF10, ESAM, ALAS2, SRGAP3, INTS12, PLA2G2C, CCR8, TTC29, RTP3, P2RX2, DAND5, HAO2, GALNTL5, IL6, KRTAP5-2, EGR4, TCAF2, PLVAP, UNG, GPR83, RGPD5, SLC16A1, CUL9, MAP4K2, MDH1B,
CATIP, FAIM2, DIDO1, CD247, PUM3, TCP11, TMEM217, RRBP1, APOH, PIGM, ANKRD34A, EMP2, OR8H1

Silenced gene: LRP4
